Organism: Homo sapiens
Source: Harmonizome dataset LINCS L1000 CMAP CRISPR Knockout Consensus Signatures
Set type: gene perturbation
Association: gene-gene associations by differential expression of gene A following perturbation of gene B
Measurement: gene expression by L1000 assay

Increased expression (250):
IKZF1, H1-2, POSTN, FYB1, WT1, TFF1, LSM5, STC1, PLOD2, MFAP5, CLDN8, NFKBIE, PFN2, CXCL1, CXCL9, GREM1, ACKR3, MMP12, EREG, PTGER3, ADAMDEC1, SHTN1, FGD6, PLAU, GCH1,
ARHGAP29, F2RL1, CXCL11, PLAAT4, RCAN1, PNMA8A, GALNT12, COL15A1, SLC31A2, SAP30, HDGFL3, MMP9, CYFIP2, CMAHP, NIPSNAP2, EVI2A, NVL, TGIF1, COL10A1, NID2, PCP4, CGRRF1, PSMB3, ASPH, C3orf52,
CXCL10, HMGB1, MYRF, ANKRD36, CD9, SLC24A3, PLXNC1, NAP1L3, CCNA2, CXCL13, HOXC6, BLNK, CLCA4, CA12, AREG, CDK5R1, CAB39, RCN2, ALDH1A1, AIM2, EPCAM, RSRC1, SLC7A7, RGCC, INSR,
KRT19, ODC1, CXCL5, PTK2, PCNA, THSD7A, ANXA3, MMD, LGALS2, NBPF10, CEL, BANK1, IGF2BP3, ARL6IP5, PDE1A, PLCL2, AKAP13, CALD1, TNFAIP8, MYO5C, GPR88, TCF7L2, URI1, SMARCA1, TCEA1,
GPATCH8, HMGB2, MS4A1, AFP, CTBP2, ZNF331, MTUS1, LXN, THAP9-AS1, HSD11B2, ARHGEF40, ECT2, KIF2C, PEX2, ERAP2, RCBTB2, SLAMF7, ZNF423, COL5A2, CHD1, GRB7, HSPA2, ADM, FGL2, PEG10,
FBXL5, P2RX5, TWSG1, RARRES1, CD72, EIF6, PALLD, ASPN, PTBP3, TOX3, NR3C2, CD44, MCM2, B3GNT2, KLF9, MFN1, ZNF107, DAXX, RGS5, EPHX2, FNBP1L, BSPRY, CD79A, COL11A1, INPP5A,
MAP4K5, BIK, SH3GL3, SELENOP, FUBP1, CDCA4, SLC16A4, DMTF1, PDE9A, DUOX2, FA2H, CELF2, UGT2B17, TCL1A, ZNF281, ENO2, ASAP2, RAP2C, SULF1, CSGALNACT1, PTPRD, HLTF, MACIR, MICA, CALB1,
KLHL2, CHMP2B, TFDP2, ARPP19, H1-0, SH3TC1, CD3G, CALML4, TNFAIP3, VAMP1, USP24, ZNF195, PDGFRL, CLDN7, CCP110, SPA17, PTBP2, SLC44A4, EHF, GPRASP1, SEPHS1, PACSIN3, CCN2, POLG2, IFT57,
PRKAR2B, PNN, AP3S1, SHOC2, COMMD10, MS4A12, BTG3, SNRPD1, MRS2, AVL9, TENT5C, TSHR, ZBTB35, MRPL3, CD79B, STAG1, LILRA2, CXCL3, GOLGA8A, AGTR1, JAG1, REG1A, TCEAL2, COL4A5, IGFBP5,
MUC2, RIMS3, USP16, IL11, ZNF654, TSPYL5, CDH17, ADCY1, CSPP1, ZNF165, RTN1, BLTP3B, RCBTB1, RASGRP1, MATR3, NCK1, ANKRD12, NTS, IL15, ESD, ARMCX1, PIGZ, SUCLG2, PCGF2, LPAR1

Decreased expression (250):
DNAJA3, HOPX, S100A8, AQP3, HPGD, ISG15, KRT5, SLPI, TACSTD2, KRT14, CXCL14, IFI6, LCP1, IFI27, TSPAN13, S100A7, EMP2, PTN, C4BPA, PPL, HEY1, FABP7, FXYD3, CYB5A, S100A9,
KRT17, STK10, ECM1, NFATC3, SFN, KRT1, SFTPC, LAMP3, PAPSS2, SERPINB5, TNNC1, NPTX2, JCHAIN, MYBPC1, ADI1, LY6E, TM9SF3, CHI3L1, IFIT1, TSPAN8, MGLL, WNT5A, ENG, FLRT3, KRT7,
EIF5A, SEMA5A, S100P, GPX1, COQ8A, CEBPA, IRF7, MX1, SPINK5, TENT5A, LPCAT1, COLEC11, PERP, AQP1, COMT, ALOX15B, FCN3, MOXD1, CHP1, LYPD3, MAST4, HBB, NNMT, TMEM45A, TYRP1,
CHMP4A, SFTPD, RER1, GSTP1, SEL1L3, FGFR3, NXN, SEZ6L2, CRCT1, EEF1A2, MEF2C, SYNM, IFI44L, SDC1, MLPH, NES, LAMP1, TXNDC9, IFIT3, SCNN1A, MSLN, CKM, ATP6AP1, BAMBI, RNASE1,
BCAP31, FJX1, PLEKHM1, MT1E, QPRT, ZNF589, NDNF, NIBAN1, S100A2, SCD, PPP1R3C, MAOB, IFI30, KRT2, SEC14L1, CYP27A1, KRT23, C1R, TTN, RPN2, BEX3, HTRA1, SLN, SERPINE2, ID4,
AZGP1, SMPX, BST2, TRIM29, ERP29, GSTA4, LAMC1, P4HB, PCMTD2, TFPI, MYDGF, SFTPA2, SNAP25, ACTC1, SLC34A2, HMGCS2, TNNI2, APOD, PUF60, DSG1, SLC1A1, CRIP2, SDF4, DKK3, CEBPB,
KRT6A, TIMP1, HMGCS1, FUT1, MB, RGL1, MANSC1, EGR3, SPON2, EGR2, IL13RA2, ADO, FGFR1, GNAS, EXT1, RNASET2, PTPN13, PLEKHA5, SSR4, FASN, SPRR1B, LORICRIN, IFI44, GGH, SPRY4,
SLC75A1, TNNC2, CDIPT, DCN, UBAP2, NUCB1, PLK1, PIGG, LTF, TP63, GABRP, ACP5, GATM, TARP, HMOX1, C3, RRBP1, PTPRZ1, SCAND1, OXTR, SPINK2, CD52, KAZN, TRIM14, VKORC1,
CSRP3, GPX3, MAGEA1, EIF4EBP1, NEFH, CLIC3, WFDC1, PCSK1, TSPO, CH25H, FKBP11, GPM6B, MYL1, DEPP1, RETREG3, FST, ABCC1, ANXA6, COL2A1, CLDN5, ABLIM1, UBN1, PSAT1, MSX1, DMBT1,
LGALS1, C1orf56, HSD17B2, MAGEA3, MYL2, DHCR24, ABHD17A, IGFBP2, KRT6B, CX3CR1, C9, PLXNA2, PLBD1, CST3, GDF15, PGC, PDGFRA, MME, TMEM147, KRT10, DLX5, POLR3K, TPP1, SPRR2B, SDF2L1

Gene set: CSF2RB
colony stimulating factor 2 receptor, beta, low-affinity (granulocyte-macrophage). The protein encoded by this gene is the common beta chain of the high affinity receptor for IL-3, IL-5 and CSF. Defects in this gene have been reported to be associated with protein alveolar proteinosis (PAP). [provided by RefSeq, Jul 2008] (NCBI Entrez Gene Database, 1439)
Link: https://ncbi.nlm.nih.gov/gene/1439
